# CPC019 HCC515 6H-BRD-A68061604-10.0

Organism: Homo sapiens
Source: Enrichr library LINCS L1000 Chem Pert
Set type: genes differentially expressed after treatment with a drug or compound
Resource: https://clue.io/

Up-regulated or higher (71):
AAK1 ABI2 ADCY9 ADK AKIRIN2-AS1 AKR1A1 ANAPC5 ARHGAP28 ARHGEF18 ATP6V0A2 BATF BRD3OS C5 CA12 CBFA2T2 CBLL1 CDC42 CDH3 CDK4 CHML CHRDL1 CLCN7 CLEC4A COL1A1 COPS7B
COPS8 CST8 CTTN DICER1 DNMT1 DSG2 EDA EVI5 FBXO9 FEZ2 FGFR4 FYN GCLC GNB5 GUCY1B1 HSP90B1 HSPH1 HUNK HUS1 IFT74 INF2 ING1 IPPK KCND2 KCNMA1
LOC145678 MAN2B1 MAP2K2 MARS1 MEIS3P1 MELK MSX1 NAXD NBR1 NCR3 NOTCH1 P2RY2 PGRMC1 PPP1CA PTK2B RETSAT SEC61A2 TANC2 WASHC3 XK ZNF329

Down-regulated or lower (49):
- ZNF84 (zinc finger protein 84)
- GPRASP3 (G protein-coupled receptor associated sorting protein family member 3)
- CACNA1I (calcium voltage-gated channel subunit alpha1 I)
- BLOC1S1 (biogenesis of lysosomal organelles complex 1 subunit 1)
- ZNF93 (zinc finger protein 93)
- ZNHIT3 (zinc finger HIT-type containing 3)
- GHITM (growth hormone inducible transmembrane protein)
- FAM50A (family with sequence similarity 50 member A)
- ZNF783 (zinc finger protein 783)
- ZP2 (zona pellucida glycoprotein 2)
- F11R (F11 receptor)
- MOK (MOK protein kinase)
- AURKA (aurora kinase A)
- ZNHIT1 (zinc finger HIT-type containing 1)
- ZSCAN12 (zinc finger and SCAN domain containing 12)
- AKR1C1 (aldo-keto reductase family 1 member C1)
- ZRSR2 (zinc finger CCCH-type, RNA binding motif and serine/arginine rich 2)
- ZNF787 (zinc finger protein 787)
- ZZEF1 (zinc finger ZZ-type and EF-hand domain containing 1)
- APOF (apolipoprotein F)
- ZNHIT6 (zinc finger HIT-type containing 6)
- POLR1HASP (POLR1H antisense, pseudogene)
- ZYX (zyxin)
- BAHCC1 (BAH domain and coiled-coil containing 1)
- NOLC1 (nucleolar and coiled-body phosphoprotein 1)
- FPGS (folylpolyglutamate synthase)
- CDKN2D (cyclin dependent kinase inhibitor 2D)
- RRP1B (ribosomal RNA processing 1B)
- RAB11FIP2 (RAB11 family interacting protein 2)
- ZSCAN16 (zinc finger and SCAN domain containing 16)
- TACC2 (transforming acidic coiled-coil containing protein 2)
- NMT1 (N-myristoyltransferase 1)
- ZNHIT2 (zinc finger HIT-type containing 2)
- ABHD5 (abhydrolase domain containing 5, lysophosphatidic acid acyltransferase)
- ZNRF4 (zinc and ring finger 4)
- ZNF79 (zinc finger protein 79)
- BLNK (B cell linker)
- ZNF839 (zinc finger protein 839)
- CDC42BPA (CDC42 binding protein kinase alpha)
- PFKL (phosphofructokinase, liver type)
- ZPBP (zona pellucida binding protein)
- CD27 (CD27 molecule)
- ADCK2 (aarF domain containing kinase 2)
- C6orf62 (chromosome 6 open reading frame 62)
- CDC14B (cell division cycle 14B)
- DEPDC5 (DEP domain containing 5, GATOR1 subcomplex subunit)
- CHCHD7 (coiled-coil-helix-coiled-coil-helix domain containing 7)
- ASGR2 (asialoglycoprotein receptor 2)
- SPX (spexin hormone)
